# IRF9 OE HUMAN GSE50002 CREEDSID GENE 1656 UP

Organism: Homo sapiens
Source: ChEA3 benchmark signatures
Content: genes that go up after a single transcription factor is knocked out, knocked down or overexpressed (GEO study)

Genes (284):
ABCA1, ABHD12, ACOX1, ADAR, ADH1A, ADRB2, AGRN, AIF1L, AJUBA, AKAP12, ANGPTL7, ANK1, APCDD1, APOF, ARPC5L, ARRDC3, ATP5F1E, ATP6V1B2, B4GALT5, BCL6, BST2, CADM4, CALCA, CCK, CCL5,
CDKN2C, CEMIP2, CFTR, CGAS, CHST11, CLCF1, CLCN7, CLDN1, CLEC2D, CMTM3, CMTR1, CNN2, CPNE2, CPQ, CREB3, CRIM1, CRISPLD2, CRTAP, CSF1, CSRNP1, CTDSP1, CTNNBL1, CTTN, CXCL10, CYLD,
CYP1B1, DDX24, DDX60, DENND1A, DIPK1A, DLG5, DLX2, DPP7, DTX3L, DUSP10, ECM1, EDEM2, EEIG1, EFNA5, EFNB2, EGLN2, EIF2AK2, ELFN1, ELMOD2, ERAP1, ERLIN1, ETS2, EXOSC2, EXT1, FAM110C,
FAM13B, FBLN2, FGB, FLNA, FOLH1, FRMD4A, GADD45G, GBP2, GBP3, GBP7, GCLM, GCNT3, GET1, GGCT, GJB4, GLRB, GPCPD1, GPD1, GTF2H1, HAVCR2, HELZ2, HERC6, HEXA, HMOX1, HP,
ID1, ID3, IFFO2, IFI35, IFI44, IFIT1, IFIT3, IFITM3, IGSF11, IRF7, IRF9, IRGM, ISG15, ITGA2, ITGA5, ITGB5, ITM2B, KALRN, KANK4, KIFC3, KIRREL1, KRT6A, LATS2, LBP, LFNG,
LGALS3BP, LGALS9, LGR6, LIMD1, LRPAP1, LY6E, MAF, MAFK, MALAT1, MCUR1, MED22, MED28, MFSD11, MGP, MICAL2, MIMS2, MIR22, MIR27A, MIR505, MIR671, MITD1, MLF2, MNDA, MOV10, MRAS,
MRPL36, MRPL46, MRPS26, MRPS28, MTMR10, MX1, MX2, MYC, NAA20, NDUFS4, NDUFS6, NECTIN1, NGF, NIPAL1, NRIP3, NUAK1, NUBP2, OAS2, OAS3, OASL, OBP2A, OGFR, OGN, OMD, P4HA3,
PADI2, PADI3, PARP11, PARP14, PDK4, PHLDB2, PIK3R6, PIM1, PLA2G4A, PLAC8, PLAUR, PLEC, PLK3, PLPP3, PLSCR2, PMM2, PMP2, PRKCE, PRNP, PRSS23, PSMB10, PSMB8, PSMB9, PSME2, PSTPIP2,
PTGS2, PTPN21, PTPRF, RDH10, RELT, RFLNB, RIGI, RMDN2, RNF213, RSAD2, RTP4, S100A7A, SAMD9L, SAMHD1, SBSN, SCARB2, SCARNA13, SCARNA17, SEMA5A, SERPINB9, SERPINF1, SKIL, SLC20A1, SLC35E3, SLC39A11,
SLC9A7, SMAD6, SMAD7, SNORA73A, SNORA73B, SORBS1, SP100, SPHK1, SPINK8, SPO11, SRGAP3, ST3GAL4, ST3GAL5, STARD13, STAT1, STAT2, STEAP4, STRA6, SULF2, SYT13, TAGLN, TAP1, TAPBP, TAX1BP3, TDRD7,
TENT5C, TESK1, TGFB2, TGFBRAP1, TGM2, TIMM10, TMEM106A, TMEM150A, TMEM184B, TMEM37, TNFAIP3, TNFSF10, TNNT2, TOM1, TOMM5, TOR1AIP1, TOR3A, TRIM21, TRIM25, TRIM26, TRIM44, TRPV4, UBE2L6, USP16, USP18,
VDR, VPS37B, WFDC12, XAF1, XDH, ZC3H13, ZNFX1, ZNHIT6, ZSWIM8
